# NG25_CHP-212

Organism: Homo sapiens
Source: Harmonizome dataset Tahoe Therapeutics Tahoe 100M Perturbation Atlas
Set type: drug perturbation
Association: gene-drug perturbation associations by differential expression of gene following drug perturbation
Measurement: gene expression by RNA-seq

NG25 perturbation in CHP-212 cell line (Tahoe Therapeutics)

Increased expression (100):
DDX1, AKAP12, PCBP2, EEF2, HSP90AB1, NFAT5, DPH6, MAP1B, MCL1, PABPC1, SLITRK6, DST, RPL23, TRIO, TLE4, MEF2A, MYCN, FNDC3B, PITPNC1, COL4A1, ARHGAP9, MAP3K1, VEGFA, RPL3, PLCB1,
KTN1, CDH10, RUNX1, PPP1R15A, NFKB1, RBPJ, ITPRID2, DNMBP, CD46, NPM1, HNRNPA1, LPIN1, PPFIBP1, CTNNA1, ZSWIM6, MMP2, NPAS2, PLPP1, PTPRE, PLAT, RPS18, SPTBN1, SEPTIN9, DGKH, MYH9,
APP, ANTXR1, EIF4G1, TMTC2, PRRC2B, RET, ANGPTL4, MACF1, ZNF148, ATP2B1, HELZ, LRPPRC, RNF145, POTEF, NFE2L1, TXNIP, MATR3, FERMT2, ADAMTS1, ACTN1, CSNK1A1, ADAR, SLC2A3, CSNK1D, PHLDA1,
SEPTIN7, HIVEP2, ARIH1, EIF4B, RAB30, PPP1R15B, DNAJC5, NUMA1, LIMS1, AAK1, PDE8A, MAN1A1, ZMIZ1, KCTD3, HNRNPDL, GBE1, SQSTM1, SCN9A, CCDC57, RPL27, BCAS3, EEF1A1, DYNC1H1, ENAH, HUWE1

Decreased expression (100):
IGF2 HSP90AA1 LSAMP NRG1 TPT1 COL1A1 NUCKS1 RBMS3 RPS24 CRH PTPRD BPTF ACTG1 TOP2A GAPDH RPL35A SLC38A2 CENPF ZNF804A HSPH1 PTMA PDZRN3 NREP EXT1 MAML2
PARD3 HSPA5 RPL38 CPED1 COL3A1 LRP1B ATRX TMSB10 EPS8 TULP4 PRKCA CUX1 FKBP10 CNTN4 ZBTB20 RAB7A PCDH9 H3-3B ROBO2 ATXN10 RAB1A RPL26 NCOA7 SLC8A1 CACNA2D1
ASPM CNOT2 ARID1B LRFN5 RPL7A IL1RAPL1 EGR1 BMPR2 PCNP NIPBL RFC3 HMGB1 PCDH11Y RPS16 TRMT11 PCNX4 HIP1 RPL19 FTL HMGB2 ADNP THSD4 PRR11 ERO1A PARP14
ABI2 NUP214 CDH13 RPS21 ATP1B1 IER3 DNAH14 MED13 DDX5 THOC2 DLC1 RPS27A ZNF33A CCDC47 HLA-B RALYL NALF1 PTPRM UBE2D2 VTI1A DSCAM NUFIP2 DKK2 KPNB1 HSP90B1
